LJP005 MCF10A 3H-LDN-193189-0.37
Homo sapiens, Enrichr library LINCS L1000 Chem Pert

Set type: genes differentially expressed after treatment with a drug or compound
Resource: https://clue.io/

Up-regulated or higher (24):
ALDH3B2, HOPX, LAMP3, SLC7A1, WT1, PAM, TACSTD2, FLG, HERC5, ITM2A, DDX3Y, IFIT1, IGHMBP2, LUM, CTSK, IFI44L, MX1, IFI16, PRKCH, IFI44, POSTN, TUFT1, IFI27, RRAGD

Down-regulated or lower (36):
GRB7, PMEPA1, ID3, AMIGO2, GLUL, TF, CEACAM5, PBX3, EIF2S3, ADIRF, HLA-DQA1, IGFBP3, ID2, SPOCK1, NPY1R, TCF4, MTSS1, EIF5A, SERPINA3, LUC7L3, RAPGEF5, ENPP2, ID1, VAV3, EXOSC4,
KYNU, MLLT11, S100P, EPHX1, RTN1, PTPRC, TSPAN8, NRIP1, ROBO1, RBP4, XIST
